Organism: Homo sapiens
Source: Harmonizome dataset LINCS L1000 CMAP Signatures of Differentially Expressed Genes for Small Molecules
Set type: small molecule perturbation
Association: gene-small molecule associations by differential expression of gene following small molecule perturbation
Measurement: gene expression by L1000 assay

Increased expression (5):
COL5A2, EIF1, GSAP, TNFRSF21, TXNL4B

Decreased expression (11):
- ALOX5 (arachidonate 5-lipoxygenase)
- CPB1 (carboxypeptidase B1)
- FAM107A (family with sequence similarity 107 member A)
- FST (follistatin)
- HES1 (hes family bHLH transcription factor 1)
- ID4 (inhibitor of DNA binding 4)
- IFIT1 (interferon induced protein with tetratricopeptide repeats 1)
- NFIB (nuclear factor I B)
- PLK1 (polo like kinase 1)
- TAGLN (transgelin)
- TMSB15A (thymosin beta 15A)

Gene list: BRD-K90382497_-666_HT29_6.0_h_10.0_um
